Scd1 KO mouse GSE3889 sample 2654
Mus musculus, Enrichr library Gene Perturbations from GEO

Study: GSE3889
Set type: genes differentially expressed after knockdown, knockout, mutation or overexpression of the named gene
Resource: http://www.ncbi.nlm.nih.gov/geo/

Up-regulated or higher (350):
1200015M12Rik, 1200016E24RIK, 1810055G02Rik, 3930401B19Rik, A130040M12Rik, Aadat, Abcc3, Acox2, Acsm1, Actb, Actg1, Agmo, Akr1a1, Akr1c14, Alas1, Aldh1a1, Aldh1a7, Aldh1l1, Aldh6a1, Aldob, Amacr, Ambp, Ang, Angptl4, Anxa5,
Aox3, Apcs, Apom, Apon, Aqp9, Por, Arg1, Arl6ip5, Asl, Tat, Atp6v0c, AW112010, Azgp1, B2m, BC048546, Bckdhb, Bhmt, Bnip3, Bsg, C1qa, C1qb, C1qc, C3, C4bp, C8a,
C8b, Calm2, Cpb2, Cbr3, Ccl6, Ccl9, Ccnd1, Cct6a, Cd14, Cd5l, Cdo1, Cebpb, Ces2a, Ces2c, Cfh, Cfl1, Clec1b, Clec4f, Clec7a, Clptm1l, Cltc, Clu, Cope, Cp, Cps1,
Creld2, Csf1r, Cstb, Cth, Ctsl, Ctss, Ctsz, Cyb5a, Cyp2a12, Cyp2a5, Cyp2b10, Cyp2b13, Cyp2c50, Cyp2c54, Cyp2c70, Cyp2d9, Cyp3a13, Cyp4a10, Cyp7a1, Cyp8b1, Dbp, Dbt, Dcn, Dcxr, Ddit4,
Ddx3x, Dnajb9, Dusp1, E430024C06RIK, Eci2, Efhd2, Egfr, Egr1, Eif1, Eif4a1, Eif4ebp1, Eif5a, Eno1b, Ephx1, Errfi1, Etnk2, Fau, Fdx1, Fetub, Fgb, Fgl1, Fh1, Fmo5, Fndc3b, Foxa3,
Fth1, G6pc1, Gadd45g, Gamt, Gapdh, Gch1, Gde1, Rgs16, Glrx5, Cycs, Gm10293, Gm13363, Gm13430, GM19420, Gm2710, Gm3150, Gm3579, Gm4076, Gm6788, Gm7334, Gnmt, Golga7, Got1, Gpcpd1, Gpld1, Gpt2,
Gpx1, Grhpr, Grn, Gsta1, Gsta2, Gsta4, Gstm1, Gstm3, Gstp1, Gstt2, Gtf2b, Gulo, Gvin1, Gys2, H2-T23, H3f3b, Hc, Herpud1, Hexa, Higd1c, Hmgb1, Hnf4a, Hp, Hpx, Hsd17b2,
Hsp90b1, Hspa5, Hspa8, Hspd1, Dap, Ifitm2, Ifitm3, Igfbp1, Igfbp2, Iigp1, Iscu, Itih3, Itm2b, Ivns1abp, Klf15, Kmo, Kpna2, Krt18, Krt8, Krtcap2, Laptm4a, Lcn2, Lgals3, Lgals3bp, Lgmn,
Lims2, LOC100048884, LOC100503721, LOC100504949, LOC630855, Lpin1, Lpl, Lrg1, Lrrc59, Ly6a, Ly6d, Ly6e, Lyz1, Lyz2, Man2a1, Manf, Mat1a, Mdh2, Mfsd2a, Morf4l2, Mpeg1, Mt1, Mt2, Mug1, Mug3-ps,
Nars1, Ncoa4-ps, Nfkbia, Nlrp12, Nme2, Nnmt, Noct, Hrg, Oat, Orm1, Orm2, Osbpl1a, Otc, P4hb, Pcbp1, Pck1, Pdia5, Pfn1, Pgd, Pglyrp2, Pgrmc1, Pigr, Pim3, Plac8, Plcxd2,
Ppa1, Ppib, Ppp2r1a, Prdx3, Prg4, Psma4, Psmb7, Psmd8, Ptp4a1, Pxmp2, Rarres2, Rbbp7, Rbp1, Retreg1, Rheb, Rnase4, Zfp36, Rnh1, Rpl22l1, Rplp0, Rpn2, Rps16-ps2, Rrbp1, S100a10, S100a11,
S100a8, Saa1, Saa2, Saa4, Sat1, Sds, Scarb1, Sdhb, Sec61g, Serinc3, Serp1, Serpina1b, Serpina3n, Serpinf2, Serping1, Sgk1, Shisa5, Slc10a1, Slc22a7, Slc25a47, Slc27a2, Slc2a2, Slc35b1, Slc37a4, Slc38a2,
Slc38a3, Slc39a4, Slc3a2, Slc7a2, Slpi, Sord, Sprr1a, Sqstm1, Srgn, Ssr3, St3gal5, Steap4, Sult1a1, Sult1d1, Sult2a8, Taf9-ps, Tbrg1, Tdo2, Tedc2, Thrsp, Timm23, Tm4sf4, Tmem126a, Tmem176a, Tmem176b,
Tmsb4x, Tmt1a, Tnfrsf12a, Tomm20, Tpi1, Trp53inp1, Tsc22d3, Tspan4, Ttpa, Txnip, Tyrobp, Ubald2, Ugdh, Ugp2, Ugt2b1, Ugt2b35, Upp2, Uqcrb, Usp2, Vsig4, Wfdc17, Wfdc21, Xbp1, Zmpste24

Down-regulated or lower (249):
Aadac Abcb11 Abcd3 Abhd14b Acaca Acadvl Acat1 Acot3 Acsl1 Acsl5 Acss2 Adh1 Adipor2 Afm Agpat2 Agxt Alb Aldh2 Aldh9a1 Angptl3 Apoa1 Apoa2 Apoa4 Apoa5 Apob
Apoc1 Apoc2 Apoc3 Apoc4 Apoe Apof Apoh Aqp8 Arrdc3 Atf5 Atp5f1d Atp5me Atp5mj AY036118 C2 C8g Ca3 Cbs Cd1d1 Cebpa Ces1c Ces1d Ces1f Chchd10 Chchd2
Cideb Cisd1 Comt Coq8a Cox4i1 Cox6a1 Cox6b1 Cox6c Cox7a2 Cox7c Csad Scp2 Cpn1 Cyp17a1 Cyp2b9 Cyp2c29 Cyp2c38 Cyp2c68 Cyp2e1 Cyp2f2 Cyp2j5 Cyp3a11 Cyp3a25 Cyp3a41b Cyp4a14
Dbi Ddt Depp1 Dhcr24 Crp Dnase2a Ebp Ebpl Ech1 Eef1a1 Elovl2 Elovl5 Elovl6 Ephx2 Ero1a F2 Fabp1 Fabp2 Fabp5 Fads1 Fads2 Fam25a Fasn Fbp1 Fdps
Fgg Fmo3 Ftl1 Ftl2-ps G0s2 Gc Glo1 Gls2 Glud1 Gm10335 Gm12481 GM3601 Gm5805 Gm6402 Gm8225 H2-Q10 H2bc22 H2bc4 Haao Hacl1 Hagh Hamp Hamp2 Hao2 Hba-a2
Hbb-b1 Hmgcs1 Hpd Hsd11b1 Hsd3b7 Idi1 Igf1 Igfals Inhca Kng1 Kyat3 Leap2 Lipa Lipc Mbl2 Mgll Mgst1 Mpc2 Msrb1 Mup3 Mup7 Nadk Ndufa13 Ndufa6 Ndufb11
Ndufb8 Ndufb9 Ndufv3 Nit2 Oaz1 Oaz1-ps Paqr9 Pcbd1 Pcyt2 Pebp1 Phlda1 Plg Plin2 Pltp Rbp4 Pon1 Prdx1 Proc Psen2 Ptms Pzp2 Qdpr Rdh7 Retsat Rgn
Rida Rnf125 Rpl10 Rpl13a Rpl14 Rpl18a Rpl23 Rpl23a Rpl26 Rpl28 Rpl31-ps12 Rpl31-ps17 Rpl35a Rpl36 Rpl37a Rpl39-ps1 Rpl41 Rpl7a Rplp1 Rplp2 Rps11 Rps14 Rps15 Rps17 Rps18
Rps2 Rps21 Rps26 Rps27a Rps27rt Rps28 Rps3a1 Rps4x Rps5 Rps6-ps4 Sc5d Scd1 Sec14l2 Selenop Sema4g Serpina1a Serpina1c Serpina6 Serpinc1 Serpind1 Serpinf1 Sgk2 Slc22a30 Smdt1 Snhg8
Acat2 Srebf1 Sult3a1 Me1 Tcl1b3 Tecr Tm7sf2 Tmbim6 Tmem254 Tmem256 Tmt1b Tpt1 Trf Tspan31 Ttr Tuba4a Ubc Uba52 Ugt2b5 Uox Uqcr11 Uqcrh Vkorc1 Vtn
